# furaltadone-3838

Organism: Homo sapiens
Source: Harmonizome dataset CMAP Signatures of Differentially Expressed Genes for Small Molecules
Set type: small molecule perturbation
Association: gene-small molecule associations by differential expression of gene following small molecule perturbation
Measurement: gene expression by microarray

Increased expression (97):
- ABCA7 (ATP binding cassette subfamily A member 7)
- ABO (ABO, alpha 1-3-N-acetylgalactosaminyltransferase and alpha 1-3-galactosyltransferase)
- ADAMTS12 (ADAM metallopeptidase with thrombospondin type 1 motif 12)
- AFF2 (ALF transcription elongation factor 2)
- AGPAT4 (1-acylglycerol-3-phosphate O-acyltransferase 4)
- APLP1 (amyloid beta precursor like protein 1)
- ARC (activity regulated cytoskeleton associated protein)
- ASCL1 (achaete-scute family bHLH transcription factor 1)
- ATAT1 (alpha tubulin acetyltransferase 1)
- ATN1 (atrophin 1)
- C11orf16 (chromosome 11 open reading frame 16)
- CCN2 (cellular communication network factor 2)
- CFHR4 (complement factor H related 4)
- CGA (glycoprotein hormones, alpha polypeptide)
- CLCN4 (Cl-/H+ antiporter 4)
- CNOT2 (CCR4-NOT transcription complex subunit 2)
- COL1A1 (collagen type I alpha 1 chain)
- COL6A1 (collagen type VI alpha 1 chain)
- COQ8B (coenzyme Q8B)
- CTIF (cap binding complex dependent translation initiation factor)
- CTNS (cystinosin, lysosomal cystine transporter)
- CYLD (CYLD lysine 63 deubiquitinase)
- CYP2A6 (cytochrome P450 family 2 subfamily A member 6)
- CYTH4 (cytohesin 4)
- DIMT1 (DIM1 rRNA methyltransferase and ribosome maturation factor)
- DYRK1A (dual specificity tyrosine phosphorylation regulated kinase 1A)
- EZR (ezrin)
- F2 (coagulation factor II, thrombin)
- FAM171A1 (family with sequence similarity 171 member A1)
- FBLN1 (fibulin 1)
- GPER1 (G protein-coupled estrogen receptor 1)
- HLA-DOA (major histocompatibility complex, class II, DO alpha)
- HOXA11 (homeobox A11)
- HTR1E (5-hydroxytryptamine receptor 1E)
- HTR2A (5-hydroxytryptamine receptor 2A)
- HYMAI (hydatidiform mole associated and imprinted)
- ICOSLG (inducible T cell costimulator ligand)
- IFI6 (interferon alpha inducible protein 6)
- IFITM1 (interferon induced transmembrane protein 1)
- IFNA5 (interferon alpha 5)
- IGLV1-44 (immunoglobulin lambda variable 1-44)
- IL2RB (interleukin 2 receptor subunit beta)
- KCNJ5 (potassium inwardly rectifying channel subfamily J member 5)
- KCNN1 (potassium calcium-activated channel subfamily N member 1)
- KLHL25 (kelch like family member 25)
- KRT6B (keratin 6B)
- LLGL1 (LLGL scribble cell polarity complex component 1)
- LTC4S (leukotriene C4 synthase)
- MAFF (MAF bZIP transcription factor F)
- MAGEC1 (MAGE family member C1)
- MAL (mal, T cell differentiation protein (MAL blood group))
- MC5R (melanocortin 5 receptor)
- NEDD4L (NEDD4 like E3 ubiquitin protein ligase)
- NKX2-5 (NK2 homeobox 5)
- NPTXR (neuronal pentraxin receptor)
- NRDE2 (NRDE-2, necessary for RNA interference, domain containing)
- PBX2 (PBX homeobox 2)
- PCYT1B (phosphate cytidylyltransferase 1B, choline)
- PHOX2B (paired like homeobox 2B)
- PICK1 (protein interacting with PRKCA 1)
- PLCH2 (phospholipase C eta 2)
- PPP3R1 (protein phosphatase 3 regulatory subunit B, alpha)
- PRDM12 (PR/SET domain 12)
- PSG1 (pregnancy specific beta-1-glycoprotein 1)
- PTDSS2 (phosphatidylserine synthase 2)
- PTGS1 (prostaglandin-endoperoxide synthase 1)
- RAD21L1 (RAD21 cohesin complex component like 1)
- RASAL2 (RAS protein activator like 2)
- RASL11B (RAS like family 11 member B)
- RIMS3 (regulating synaptic membrane exocytosis 3)
- RUNDC3A (RUN domain containing 3A)
- SCN4A (sodium voltage-gated channel alpha subunit 4)
- SIRT4 (sirtuin 4)
- SLC10A1 (solute carrier family 10 member 1)
- SLC11A2 (solute carrier family 11 member 2)
- SLC16A4 (solute carrier family 16 member 4)
- SLC16A5 (solute carrier family 16 member 5)
- SLC48A1 (solute carrier family 48 member 1)
- SPHK2 (sphingosine kinase 2)
- SRSF7 (serine and arginine rich splicing factor 7)
- SWAP70 (switching B cell complex subunit SWAP70)
- TBX10 (T-box transcription factor 10)
- TBX5 (T-box transcription factor 5)
- THTPA (thiamine triphosphatase)
- TICAM1 (TIR domain containing adaptor molecule 1)
- TIMP3 (TIMP metallopeptidase inhibitor 3)
- TM4SF4 (transmembrane 4 L six family member 4)
- TNFRSF14 (TNF receptor superfamily member 14)
- TNFRSF25 (TNF receptor superfamily member 25)
- TNFSF10 (TNF superfamily member 10)
- TNK1 (tyrosine kinase non receptor 1)
- TRIB2 (tribbles pseudokinase 2)
- TRIM10 (tripartite motif containing 10)
- TRIP6 (thyroid hormone receptor interactor 6)
- TTC12 (tetratricopeptide repeat domain 12)
- UBOX5 (U-box domain containing 5)
- WSCD1 (WSC domain sialate O sulfotransferase 1)

Decreased expression (97):
- SMARCD3 (SWI/SNF related BAF chromatin remodeling complex subunit D3)
- C1orf159 (chromosome 1 open reading frame 159)
- MRPL52 (mitochondrial ribosomal protein L52)
- TRIM25 (tripartite motif containing 25)
- KYAT1 (kynurenine aminotransferase 1)
- LAMP3 (lysosome associated membrane protein 3)
- MTHFS (methenyltetrahydrofolate synthetase)
- VPS9D1 (VPS9 domain containing 1)
- ACTL8 (actin like 8)
- SCML2 (Scm polycomb group protein like 2)
- ATG16L1 (autophagy related 16 like 1)
- GRB7 (growth factor receptor bound protein 7)
- GPR27 (G protein-coupled receptor 27)
- C4BPA (complement component 4 binding protein alpha)
- MRM1 (mitochondrial rRNA methyltransferase 1)
- EGFL7 (EGF like domain multiple 7)
- ADAM15 (ADAM metallopeptidase domain 15)
- LOC729164
- BST2 (bone marrow stromal cell antigen 2)
- ERN1 (endoplasmic reticulum to nucleus signaling 1)
- ZNF767P (zinc finger family member 767, pseudogene)
- TRIM21 (tripartite motif containing 21)
- ACADS (acyl-CoA dehydrogenase short chain)
- CLEC16A (C-type lectin domain containing 16A)
- PLEKHA1 (pleckstrin homology domain containing A1)
- RAB3A (RAB3A, member RAS oncogene family)
- SDC3 (syndecan 3)
- PLXNA3 (plexin A3)
- BCAS1 (brain enriched myelin associated protein 1)
- TMEM53 (transmembrane protein 53)
- ZNF480 (zinc finger protein 480)
- CHM (CHM Rab escort protein)
- OLFML2A (olfactomedin like 2A)
- TMA16 (translation machinery associated 16 homolog)
- ARPIN (actin related protein 2/3 complex inhibitor)
- ZNF227 (zinc finger protein 227)
- DUSP13B (dual specificity phosphatase 13B)
- TMEM184C (transmembrane protein 184C)
- MTCP1 (mature T cell proliferation 1)
- LZTS3 (leucine zipper tumor suppressor family member 3)
- B3GNT3 (UDP-GlcNAc:betaGal beta-1,3-N-acetylglucosaminyltransferase 3)
- TRPM4 (transient receptor potential cation channel subfamily M member 4)
- GPNMB (glycoprotein nmb)
- IPO8 (importin 8)
- DAPK3 (death associated protein kinase 3)
- GNA13 (G protein subunit alpha 13)
- TANC2 (tetratricopeptide repeat, ankyrin repeat and coiled-coil containing 2)
- CARF (calcium responsive transcription factor)
- ZNF41 (zinc finger protein 41)
- HP1BP3 (heterochromatin protein 1 binding protein 3)
- ASAP1-IT1 (ASAP1 intronic transcript 1)
- TRAPPC14 (trafficking protein particle complex subunit 14)
- TONSL (tonsoku like, DNA repair protein)
- ZNF484 (zinc finger protein 484)
- SERPINA5 (serpin family A member 5)
- RAB3D (RAB3D, member RAS oncogene family)
- PLEKHO2 (pleckstrin homology domain containing O2)
- MBNL3 (muscleblind like splicing regulator 3)
- TOR4A (torsin family 4 member A)
- FBXW4P1 (F-box and WD repeat domain containing 4 pseudogene 1)
- CCDC25 (coiled-coil domain containing 25)
- HERC6 (HECT and RLD domain containing E3 ubiquitin protein ligase family member 6)
- CD83 (CD83 molecule)
- MUM1
- GTF2I (general transcription factor IIi)
- ZNF442 (zinc finger protein 442)
- PIP5K1A (phosphatidylinositol-4-phosphate 5-kinase type 1 alpha)
- SLC7A2 (solute carrier family 7 member 2)
- DUSP2 (dual specificity phosphatase 2)
- KANSL1L (KAT8 regulatory NSL complex subunit 1 like)
- H4C5 (H4 clustered histone 5)
- C19orf73 (chromosome 19 open reading frame 73)
- LIF (LIF interleukin 6 family cytokine)
- RNF125 (ring finger protein 125)
- PDP1 (pyruvate dehydrogenase phosphatase catalytic subunit 1)
- ZNF10 (zinc finger protein 10)
- LHX6 (LIM homeobox 6)
- CHRM3 (cholinergic receptor muscarinic 3)
- PRKCE (protein kinase C epsilon)
- TWF2 (twinfilin actin binding protein 2)
- EHMT1 (euchromatic histone lysine methyltransferase 1)
- C22orf46P (chromosome 22 open reading frame 46, pseudogene)
- STRN (striatin)
- CDK6 (cyclin dependent kinase 6)
- SLC9A2 (solute carrier family 9 member A2)
- ENOX1 (ecto-NOX disulfide-thiol exchanger 1)
- RCBTB2 (RCC1 and BTB domain containing protein 2)
- CNR2 (cannabinoid receptor 2)
- SEMA4A (semaphorin 4A)
- SYBU (syntabulin)
- SCYL2 (SCY1 like pseudokinase 2)
- TSPAN5 (tetraspanin 5)
- PLEKHA2 (pleckstrin homology domain containing A2)
- DUSP12 (dual specificity phosphatase 12)
- ETNK2 (ethanolamine kinase 2)
- GEMIN8 (gem nuclear organelle associated protein 8)
- TBC1D2 (TBC1 domain family member 2)
